Gene set: bisoprolol-6748
Species: Homo sapiens
Database: Harmonizome dataset CMAP Signatures of Differentially Expressed Genes for Small Molecules
Set type: small molecule perturbation
Association: gene-small molecule associations by differential expression of gene following small molecule perturbation
Measurement: gene expression by microarray

Increased expression (100):
TNFAIP2 ZNF334 DHRS7 TMEM231 PSD ETV6 CCDC71 GATM KCNAB1 EZR TP63 MTMR3 MEGF6 FAM234B ZNF639 ALDH1B1 LAMB4 A1CF PDLIM3 B3GNT4 ZFHX2 CDC42 LAPTM5 TAL1 SGCD
RPA4 MRPL41 SGSM3 PDE5A CD6 OR12D3 VDAC3 ELOVL5 NCKAP1 CLSTN3 ENPP2 KRAS GPSM3 DNAJC4 NR4A2 NRN1 GPLD1 ACVR1B AHNAK NF1 PPFIBP2 PRM1 IFT70A ITPR3 RPS3A
MFAP3L HIPK3 GPR21 ALDOB PRKCE CCL22 TYMS SHMT1 COL3A1 BMP8B PASK LPL ESR1 YIPF4 KIF21B AURKA ELAVL3 MINDY1 LAIR1 BTN3A2 OGFR NPPA MAGEA5P RETREG1 GUK1
RAB11B SAYSD1 NR4A1 MTUS1 TAS2R1 EGFL7 MAP3K13 SFRP4 GNG7 INPP4A ADAMTS6 FDPS CXCL5 ZFAND5 GPATCH4 ZNF230 MEG3 ACTA1 ZBTB20 OGT DMP1 EBF2 MCOLN3 EPB41L5 CSF1R

Decreased expression (98):
ACSL5, ADAM23, AFAP1, AGPAT4, APOC4, ARHGEF26, ARHGEF38, ATP1A3, ATP8B2, BAK1, CARTPT, CASP5, CBLIF, CCT6B, CD101, CDC42EP1, CHRNB1, CNN1, CPZ, CSRP3, DAPP1, DCSTAMP, DDN, DRC4, DTX2,
ELSPBP1, EPHA7, EPN1, ERMAP, EYA3, FBRS, FBXL15, FOXRED2, FRMPD1, GALNT14, GATA4, GPC3, GRAMD1C, H2AC13, H3C1, HERC6, HOMER2, HOXA7, HSPA1L, IBA57, ICOS, IFT140, IFT54, IL36RN, JHY,
KLHL12, KLHL36, KRT20, KRT34, LAMC3, LIME1, MAGEH1, MBL1P, MINDY3, MRPL44, MTSS2, MYH15, NABP2, NEUROD1, NPFFR1, NSUN6, PCDH12, PCDHA5, PRAMEF10, PRF1, PRICKLE3, PTK6, PTK7, RAPGEFL1, ROBO3,
SAMD9, SCN1B, SCUBE3, SLC44A1, SLC46A3, SMPD2, SMR3A, SPRYD7, STON1, TBXAS1, TESPA1, TRAPPC13, TRMT2A, TRPC5, TRPM4, TRPV6, TUBB2B, VPS50, WDR18, WDR4, ZBTB33, ZNF253, ZNF471
